Gene set: CRCGN015_MCF10A.TP53.M_24H:F09
Species: Homo sapiens
Database: Harmonizome dataset Carcinogenome Chemical Perturbation Carcinogenicity Signatures
Description: hexachlorocyclopentadiene 11.27 um perturbation at 24 h in MCF10A.TP53.M (Carcinogenome)
Set type: small molecule perturbation
Association: gene-small molecule perturbation associations by differential expression of gene following small molecule perturbation
Measurement: gene expression by L1000 assay

Increased expression (39):
SNCA SPAG4 SLC1A4 CARMIL1 CIAO3 PPARG AXIN1 KLHL21 UGDH POLE2 PHKA1 NOSIP HERC6 DECR2 HERC5 EVL TSPAN6 SNRNP25 ABL1 TCFL5 CKAP2 NME4 RFX5 TRPC4AP PDCD5
NDUFA8 LUC7L TRPM4 KIF23 SMYD5 POLR3K BCAT1 RAD51AP1 SLC6A15 HS1BP3 TMEM11 CCDC91 PLTP HBB

Decreased expression (56):
RNF167, PFN1, CDC20, XPNPEP1, CD81, TCTA, CPB1, CRABP1, ELOVL1, CCDC15, INF2, LOC124907090, TNN, SZT2, SEC22A, LRRC17, ZNF529, BCAP29, TCHH, SCAF4, PLVAP, MAVS, CD160, RLF, SLC6A16,
GATAD2A, PLK2, SEMG1, ZBED2, APOA1, OARD1, SPATA7, PDE1B, PDGFD, PHF20L1, PRND, GSTT1, HPX, IRF8, RAP1A, IQGAP2, PCCB, MED8, SEMG2, GFRA1, TMEM127, DENND1A, PTGER2, MSTN, CISH,
RAMP2, LRCH3, TBKBP1, CRISP2, CRYBA2, APH1A
